Perturbed factor: MAFK (DataSet_02_183)
Species: Homo sapiens
Database: KnockTF
Method: differential expression after knockdown or knockout of a transcription factor or cofactor; direction is not given

Most changed genes, in the source's order (500):
CIMIP2C USHBP1 SNX7 CREB3L3 CRHR1 GPX6 INSYN2B MYO3A SRPX2 CYP4X1 CYP2C8 KCNQ2 P4HA3 SECTM1 LMO3 CABP1 NKAPL LOC93432 TG IPCEF1 DUSP2 AGBL4 RNASE10 LCN12 HAL
KLK4 CA7 KLF17 LY6G6C ZMYND15 CDH22 TRIM60 ADAMTSL3 ZBTB7C PYY2 C9 TMEM212 RUFY4 ACTA1 GCM1 HCG9 SHBG TLL2 SELP TREML4 SIRPB2 SLC16A8 SPEF1 CPN1 CAGE1
LTC4S PDE1C CFAP95 MATN2 ASZ1 TTC9B PRDM16 ECM2 CALB2 CCDC13 APBB1IP TRPM3 SUSD2 GPX7 SMO EN2 CTRB2 COL22A1 PSG3 TNF TTC39C NACA2 COL16A1 NACA4P PPP1R14D
APOBEC3H DPYSL4 OSM FHOD3 ADAMTS1 MYRIP SP7 KCNG2 KIF19 ZSCAN5B CCT8L2 LRRC10B PCDHGC3 PRRG2 ZFP91-CNTF TUBA3E SNTG2 MRGPRG PTH2 CP APOA4 HNF1A CDC20B SCARA5 CNGB3
DOK7 TRIM72 CXCR2 HBB EBF1 GLRA3 EDDM3A MYO1B FRAS1 GLTPD2 CHRNG CALR3 SPP1 SYCE1 LEFTY1 KRT17 LILRB4 GZMB MYBPC2 RRN3P2 FGL1 ARMH3 FFAR2 MRO NTRK3
SIK1 BHMT ANKRD30A ZIC1 RBMS1 WNT9B FAT3 KLHL30 GRAMD2A CCR8 BGN SLC38A3 GK2 B3GNT6 LOC283856 DND1 SH3BP4 IL10 CSF3 STARD13 PEDS1-UBE2V1 FUT5 SLC2A6 ACSM5 ALOX5AP
CGN FAM41C RFPL1 RUNX3 CACNA1G LAMA3 PRDM6 ANKRD44 RGS11 HCK HYAL4 OLFM3 BICC1 C4BPB KIF25 PRAM1 DCST1 SYNPO2L AFAP1L2 NHERF4 APOF ZNF454 IGSF22 CALHM3 CNTN2
CCDC73 CAPN8 CPLX3 NAALADL2 SUSD4 CFAP73 PSD2 PTGES SATB1 TRIM6-TRIM34 RAB9BP1 CIMIP2B RIPOR2 RETREG1 PLA2G4C VASH2 MMP10 SLA2 GBP3 ALDH8A1 KIRREL3 CRIPTO FGR SEMA3G SEZ6
ADCYAP1R1 AQP6 JAG1 CCL22 UST GRIA2 HIF3A OLFM1 SEC14L4 VRTN SAA2 CNTN4 ZNF827 EPHB1 GABRB1 TMIGD2 TNFRSF10D ODAPH RIMKLA SLITRK1 SERINC4 OVCH1 PCDHGC5 UGT1A10 SLEAR
VSIG2 TRIM54 LIPA ENAH KMO PRDM12 FSIP1 MFNG SULT1C2 FAIM2 DPEP1 AQP8 HHLA2 IRF5 ITGA10 LRRTM2 TMEM171 PRR25 FABP6 MAB21L4 NINL SCUBE2 PM20D1 GAB4 SUGT1P3
C2orf72 ITGAL DTNA EPHA2 UGT1A6 HOXC5 HSPB8 LOC100129138 STEAP2 ADORA1 CTSE JAML NKAIN1 CD36 PCDHGA11 CORIN LOC100128398 DMKN FAM151B KHDRBS3 CSF2 SOX8 CLCA1 ADRB1 MGLL
MOXD1 TSNAXIP1 CCNP SLC6A12 FGF1 GBP1 HOXC11 GDF5 FOXJ1 CLEC10A FST CCNJL SCN7A MYOF PARVG MARVELD3 SPACA3 FNDC7 GADL1 NR1I2 DENND2A CNTN5 RGS18 GRIA4 C10orf90
GOLGA6A IL3 CLEC3A KRT1 CX3CR1 LRRN2 APOBEC4 GALR2 GPC6 TMEM121B ADAP2 FAM180B EGFL6 NEBL ATAD3C LOC283038 TBC1D29P GCNT1 KLRC3 CIDEB ANO2 PHETA2 BEST3 CHRNB4 CLEC3B
ZP1 FPR2 APOA2 TMEM132A CRYBB1 TMEM45B GPR62 TMEM121 C3orf49 KCNN2 P2RX3 SARDH DUOX2 ERG CAMKV MFSD2A KLK7 PLN GDF10 KLK9 STPG4 KRT13 CLDN16 TREH TFF1
CEND1 DLGAP2 SLC22A17 C19orf33 IQSEC3 VXN SYNGR4 GAS7 ABCC2 CRTAC1 COL20A1 PRKCG DRC11 PARP8 ALDH7A1 SHOC1 ZNF503 ARHGEF33 DCAF8L1 LOC442497 NOS1AP FAM78B ANKRD35 TRPV5 SCARNA16
PSORS1C1 DDC MDGA2 BEX3 NPNT MSMB JSRP1 EPSTI1 NRG2 HOMER2 WWC3 FRY WNT8B ACOT2 SLC5A11 RAG2 HTR3C CGB7 APCDD1L FABP5P3 SMAD1 SPRR2A H3C7 CDH23 TRIM39-RPP21
H3-4 HTR3E FBXW10B FBXO15 FAM3D IKZF2 MTTP WDR86 PDZD2 SNORA71B ZBTB32 NPC1L1 CYP3A43 CDH1 ROS1 LY75 CHRDL2 CADPS2 RASD2 MMP9 RNF125 GLI3 ASPN TECTA CRISPLD1
TCP11 MATN3 SLC14A2 CYP27A1 IL33 ABCG5 ZNF365 HUNK FBN3 SFRP2 HMGA2 CCDC122 KCNE4 SLA GNA14 COLEC12 CLIC6 FGF19 GRIK3 CDYL2 LDHAL6A TPD52L3 HAP1 CD248 CLVS1
GPBAR1 PRSS55 NLRP9 EFCAB6 ATP13A5 NKAIN2 MYBPC1 LIPJ DISP3 PCDHA2 KLRK1 RAD51AP2 MAGEA5P VENTXP1 NR2E3 DGKI PCNX2 SPAG8 PDZK1IP1 TIE1 ANKRD53 KLK2 PURG SFRP5 C8orf48
GRIA3 SIGLEC7 BACE2 SLC25A34 EPO NBEA PCDHGB5 TMEM132B AFF3 LRRC43 LALBA IHO1 MFAP2 NTS CELA2B TMEFF1 ACOXL UTS2 ATP1A2 TFPI2 RASD1 PRICKLE1 PDLIM3 ITIH3 PLAAT5
